Organism: Mus musculus
Source: Enrichr library HDSigDB Mouse 2021
Set type: gene signatures collected for Huntington's disease research
Resource: https://www.hdinhd.org/

Genes (18):
LTO1 Socs6 Gabpb2 Eef1d Spa17 Coch Acsl6 Ncor2 Psen1 Gins1 Kin Ifitm2 Kmt2b Eed Senp2 Tor3a Cav2 Thrap3

Gene set: Differentially Expressed Soluble Proteins In Cerebral Cortex Of 5 Wk R6/2 Mice PXD004973
